Gene list: CRCGN014_HEPG2_3H:C02
Species: Homo sapiens
Database: Harmonizome dataset Carcinogenome Chemical Perturbation Carcinogenicity Signatures
Description: dimethoxane 39.6 um perturbation at 3 h in HEPG2 (Carcinogenome)
Set type: small molecule perturbation
Association: gene-small molecule perturbation associations by differential expression of gene following small molecule perturbation
Measurement: gene expression by L1000 assay

Increased expression (102):
ANO1, PMM2, CIAO3, CHMP6, MKNK1, CSK, PNKP, NUDT9, C2CD2, STK10, LPAR2, RRS1, DCUN1D4, WDHD1, ADO, SHB, PFKL, SSBP2, HLA-DRA, LCN2, RAB21, RPAP2, CCP110, EGF, PWP2,
HAT1, TRAPPC10, SMIM40, BBS7, TENT4A, PLA2G4A, FANCG, DIPK1A, ANKEF1, TMA16, DZANK1, DNAJC17, LOC122526780, POLD1, SLC27A3, MIMS2, EFNA4, NUP153, ARHGAP11A, MCPH1, GPALPP1, RAG2, GDAP2, SUV39H2, WRN,
NR5A2, PACSIN3, GPR63, NABP1, NHLRC2, SEC22A, IKBKE, DENND4A, TRMT1L, TDRD12, LIN9, ATAD2B, ALMS1, MAGOHB, RAG1, MMP2, PRCC, TBP, WDR3, OBI1, MSANTD2, STXBP2, EBI3, ANXA9, NIT1,
GC, TNFSF14, GNAI1, ZC3H7A, VTN, USP7, PRH1, POLR1E, HELLS, ETAA1, VPS26C, NUP62CL, SAA2, N4BP3, BRWD1, RPUSD2, DCTN3, IQCB1, TMPRSS3, PLAA, KIF11, CLEC2D, PLXNB2, JMJD7, IPPK,
FMNL3, QSER1

Decreased expression (66):
- IARS2 (isoleucyl-tRNA synthetase 2, mitochondrial)
- GNAS (GNAS complex locus)
- SLC35F2 (solute carrier family 35 member F2)
- VAT1 (vesicle amine transport 1)
- OXA1L (OXA1L mitochondrial inner membrane insertase)
- CNDP2 (carnosine dipeptidase 2)
- ITGAE (integrin subunit alpha E)
- DNM1L (dynamin 1L)
- UBE3C (ubiquitin protein ligase E3C)
- HMGCS1 (3-hydroxy-3-methylglutaryl-CoA synthase 1)
- HMG20B (high mobility group 20B)
- DERA (deoxyribose-phosphate aldolase)
- CCNB2 (cyclin B2)
- TXNDC9 (thioredoxin domain containing 9)
- HERPUD1 (homocysteine inducible ER protein with ubiquitin like domain 1)
- TLCD3A (TLC domain containing 3A)
- SLC7A5 (solute carrier family 7 member 5)
- TLR4 (toll like receptor 4)
- HSPB1 (heat shock protein family B (small) member 1)
- CATSPERZ (catsper channel auxiliary subunit zeta)
- CCNB1 (cyclin B1)
- COX6A1 (cytochrome c oxidase subunit 6A1)
- FOXRED2 (FAD dependent oxidoreductase domain containing 2)
- MTERF3 (mitochondrial transcription termination factor 3)
- CNTNAP1 (contactin associated protein 1)
- TBX2 (T-box transcription factor 2)
- RPRD2 (regulation of nuclear pre-mRNA domain containing 2)
- WASHC4 (WASH complex subunit 4)
- CDKN2D (cyclin dependent kinase inhibitor 2D)
- MAP2K2 (mitogen-activated protein kinase kinase 2)
- HS3ST2 (heparan sulfate-glucosamine 3-sulfotransferase 2)
- ACTMAP (actin maturation protease)
- GOLGA8N (golgin A8 family member N)
- RPL36AL (ribosomal protein L36a like)
- EEF1B2 (eukaryotic translation elongation factor 1 beta 2)
- RLIM (ring finger protein, LIM domain interacting)
- COX6C (cytochrome c oxidase subunit 6C)
- SNX6 (sorting nexin 6)
- COCH (cochlin)
- LYL1 (LYL1 basic helix-loop-helix family member)
- FKBP3 (FKBP prolyl isomerase 3)
- DYRK1B (dual specificity tyrosine phosphorylation regulated kinase 1B)
- SLC18A2 (solute carrier family 18 member A2)
- MTARC1 (mitochondrial amidoxime reducing component 1)
- EIF3E (eukaryotic translation initiation factor 3 subunit E)
- MRPL33 (mitochondrial ribosomal protein L33)
- RSRC2 (arginine and serine rich coiled-coil 2)
- CALM2 (calmodulin 2)
- ATG9A (autophagy related 9A)
- CCL18 (C-C motif chemokine ligand 18)
- NDUFS5 (NADH:ubiquinone oxidoreductase subunit S5)
- NPY (neuropeptide Y)
- RAB32 (RAB32, member RAS oncogene family)
- PTPRD (protein tyrosine phosphatase receptor type D)
- DHRS7 (dehydrogenase/reductase 7)
- CACNA2D3 (calcium voltage-gated channel auxiliary subunit alpha2delta 3)
- LRP10 (LDL receptor related protein 10)
- DRAP1 (DR1 associated protein 1)
- IMPA1 (inositol monophosphatase 1)
- TOMM70 (translocase of outer mitochondrial membrane 70)
- RNF139 (ring finger protein 139)
- ETFB (electron transfer flavoprotein subunit beta)
- NBPF3 (NBPF member 3)
- USF2 (upstream transcription factor 2, c-fos interacting)
- STIM1 (stromal interaction molecule 1)
- ADAMTS1 (ADAM metallopeptidase with thrombospondin type 1 motif 1)
